Organism: Homo sapiens
Source: CM4AI KOLF21J CRISPRi Gene Perturbation Atlas, Harmonizome

Up-regulated genes (306):
CIDEB, DPY30, SOD3, TMEM52B, FAM3D, ANP32B, SNRPF, ADPRH, UTS2R, PTPN14, WAS, PHOSPHO1, HSPA13, UTRN, ARMCX5-GPRASP2, ZNF677, H3-3B, CD160, OPRK1, VSIG2, ERGIC3, TENT5D, TK1, SLC12A5, KRT17,
TP53INP1, NRSN1, UPK3B, ZNF404, SEC31A, ALPK2, TCIM, KSR1, LDAF1, TBC1D3I, OTOF, KNTC1, CEBPD, CERS5, HMGCS2, SHISA7, ADAM18, VIT, CIROZ, LEP, TCHH, ZNF610, TCAIM, KCNS2, ARHGAP19,
SPMIP3, SLC12A3, ALLC, IKZF2, KCNIP3, GCSAML, TMEM273, LYST, NICN1, ILDR2, TMPRSS15, VSTM5, HCK, IBSP, MAN2A1, CCDC78, TNFRSF14, H4C5, NR0B1, TMEM255B, LRRC10B, UBE2L5, CACNG7, FGF10, ALDOB,
TTPA, CCDC187, ALX1, KCNJ13, RHEX, TTR, HAPSTR1, OTP, SAMD15, PTCHD1, RBP4, SOWAHD, MS4A12, S100A2, PLGLB1, FGF8, PCGF6, BOD1L2, ARSI, IRF5, UPK2, GYS2, CLDN9, SNAP29, CARD14,
HMGA2, SRL, DLX4, DOC2B, ADH1A, C17orf78, GOLGA8T, SUN3, GNGT1, ZNF732, CLCNKB, CCBE1, SPOCK2, SNX31, TDRD6, CFAP107, GPR39, ZBTB18, ATR, COL15A1, PHF24, ACOT12, C11orf91, CRHR1, TBX1,
ACAA1, CACNG2, FOXR1, CD8B, ARSF, PRR18, TRPT1, TRAF3IP3, HLA-DPA1, H3C4, AKR1C2, MCF2L2, MINK1, ANXA8, NDRG1, GRAMD2A, FCN3, PTGER4, CASQ1, CDH18, ALKAL1, ZAR1L, SLC35D3, LBP, FAM170A,
SLC31A2, OR7D2, GRIN1, MGAT2, PLCXD3, C2CD4D, DPM1, SLC12A4, PEX12, APOB, GAREM1, ENO1, ARFGAP2, CFAP90, GLT6D1, LYPD5, GSTA1, AOC3, ZNF189, LMNTD2, H2BC3, FDXACB1, ADRA1B, TRPM1, TMEM106C,
SPAG4, LOC122526780, C17orf114, IFITM10, ACAN, BCL11B, CYP2J2, LIPH, WFDC13, ERICH6B, CCDC110, GP1BB, CPA6, NCOA1, GATA5, PHOX2A, PGLYRP1, FYN, GP1BA, CCDC9B, DPRX, PAX5, INSRR, NLRC5, KCNH3,
ARSK, ANXA5, KLHL31, PNMA8B, TMPRSS6, GPX2, DNAAF19, GALR3, ZNF875, FUT6, OR52A1, PLCH2, LGALS14, P2RX7, LCN15, LRRIQ3, BRD4, LGI1, FNDC9, MERTK, ZMYND10, NOTCH1, ZNF554, HTR1B, PCDHGC3,
AOC1, CD6, SMIM31, DDI2, CHRFAM7A, TGM6, BCL2L13, PRM1, ARHGAP36, ZNF613, OTULIN, CTSO, ARHGAP6, IL23A, SLC16A10, GC, UNC45B, PLPP4, C10orf90, HES3, TRIM55, PNPLA1, KASH5, SH2D4B, SLC17A6,
PSMC5, HGD, ACRBP, NAE1, TTF1, MYH15, HLA-DRA, ALOX12B, KIAA1755, GFRAL, REN, TAS2R13, PLK3, CFAP74, S100A14, TPBGL, PABPC1L2A, YIPF1, RIMBP2, B4GALT4, ASPG, GALNTL5, LIN37, CELF3, TPPP2,
PLIN4, SERINC4, MLANA, SPINK9, NPTN, KCNIP4, TLR3, PLPP6, PRDM6, GABRQ, SLC22A16, LTBR, PNLIPRP3, ZFP92, ARG1, PODN, ETV6, COL6A5, ZIC1, TEDC1, OTX1, ZFAND2B, HNRNPK, PDGFB, CH25H,
ERCC6L, PADI1, C2orf78, CIST1, TMEM221, HPGD

Silenced gene: KCNC3
